Organism: Mus musculus
Source: Enrichr library RNAseq Automatic GEO Signatures Mouse
Set type: genes differentially expressed between conditions of a GEO RNA-seq study

Up-regulated or higher (250):
2610524H06Rik, Acly, Acsl3, Acss2, Ahsg, Akap17b, Aldh9a1, Alg2, Ankrd34b, Anxa7, Aplp1, App, Arfgap3, Por, Arl6ip5, Armcx2, Armcx3, Arsa, Atf6, Atf6b, Bhlha15, Bnip3, C3, Cacfd1, Calml4,
Carhsp1, Ccpg1, Cd81, Cdc6, Cdk2ap2, Cdk5rap3, Cflar, Chga, Chgb, Chid1, Chpf, Ckap4, Clptm1l, Clstn1, Cnpy3, Cope, Cpox, Creld2, Ctsd, Cyb5a, Cyp51, Dach2, Dad1, Ddost, Derl1,
Derl2, Derl3, Dhcr7, Dnajb11, Dnajb9, Dnajc10, Dnajc3, Dnpep, Dpp3, Edem1, Edem2, Edem3, Eif2ak3, Elmod2, Eml6, Erlec1, Ero1a, Ero1b, Erp29, Erp44, Esyt1, Fads1, Fads2, Fam174b, Ficd,
Fkbp11, Fndc3b, Ganab, Glmp, Gm10177, Gmppb, Gnptg, Golph3l, Gorasp2, Gpld1, Gpr108, H13, H2-D1, H2-K1, H2-M3, Hapln4, Hdlbp, Herpud1, Hid1, Hmgcr, Hmgcs1, Hsp90b1, Hspa13, Hspa5, Hvcn1,
Hyou1, Idh1, Ift20, Insig1, Kcnq1, Kdelr2, Laptm4a, Ldlr, Lman1, Lman2, Lpcat3, Lpin1, Lrrc27, Lss, Lypd8l, Magt1, Manf, Ebf3, Mbnl2, Mcfd2, Mfge8, Mfsd11, Mfsd12, Mia3, Mgat2,
Msmo1, Mst1, Mvb12a, Mvd, Mydgf, Nans, Nbas, Nsdhl, Nucb1, Nucb2, Oat, Ormdl3, Os9, Ostc, P3h4, P4hb, Pak3, Papss1, Parn, Pcbp3, Pdia3, Pdia4, Pdia5, Pdia6, Pex11g,
Pink1, Pja2, Plcxd2, Pld3, Plekhb2, Plpp5, Pomgnt2, Ppib, Prdx4, Preb, Prkcsh, Ptprn, Qsox1, Rab3d, Rab6b, Rdh11, Rhox2h, Rnf157, Rnf181, Rnh1, RP23-9C19.1, Rpn1, Rpn2, Saraf, Sc5d,
Scd1, Scd2, Sdc3, Sdf2l1, Sec11a, Sec11c, Sec23b, Sec24d, Sec61a1, Sec61b, Sel1l3, Selenof, Selenok, Selenom, Selenos, Serp1, Sgsm1, Shc1, Slc2a6, Slc35b1, Slc35c1, Slc35f3, Slc35f5, Slc38a10, Slc39a11,
Slc39a7, Smarca2, Smim14, Snap25, Spcs2, Spcs3, Sqle, Sqstm1, Srp54a, Srp54b, Srpra, Srprb, Ssr1, Ssr2, Ssr3, Ssr4, Stt3a, Surf4, Syvn1, Tex2, Tm9sf3, Tmbim6, Tmed10, Tmed2, Tmed3,
Tmed9, Tmem248, Tmem258, Tmem41b, Trabd, Trp53i11, Ttc13, Tuba1a, Tubb3, Txndc11, Txndc5, Tyk2, Tyro3, Uap1, Uba5, Ufl1, Uggt1, Unc13b, Uso1, Vcl, Vgf, Wfs1, Xbp1, Yipf2, Zcchc12

Down-regulated or lower (250):
Abce1 Abitram Adh5 Aen Ahcy Ahi1 Akr1b1 Akr1c14 Anln Anp32b Anp32e Aqp1 Arhgap19 Ash2l Aspm Atad3a Atic Atp1a2 Atp5f1a Atp5f1b Aurka Baz1a Bcl2 Bid Bms1
Bub1b Cacybp Calca Camk4 Carm1 Cbx3 Ccna2 Ccnb1 Cct2 Cct3 Cct4 Cct8 Cdc20 Cdc42ep3 Cdca8 Cenpa Cenpe Cgn Champ1 Cip2a Cmss1 Cnbp Cpne1 Csde1 Cse1l
Cstf2 Ctps1 Cul5 Cyria Dctd Ddx21 Ddx39a Ddx3x Ddx46 Dgkd Dgkz Dhx9 Dio2 Dip2b Dis3 Dkc1 Dmd Dnaja1 Ebna1bp2 Ecd Ect2 Eef1a1 Eef1b2 Eftud2 Eif1ax
Eif4e Eif5 Elac2 Etv1 Fbl Fnbp1 Ftsj3 Gart Gclc Gemin5 Gga2 Gm13237 Gm15387 Gm3164 Gna14 Gpatch4 Gper1 Gpx2 Grwd1 Gstm1 Gtf2i Gtpbp4 H1f0 H3f3b Hdgf
Heatr1 Hmgb2 Hmgn1 Hmgn2 Hmmr Hnrnpa1 Hnrnpa2b1 Hnrnpa3 Hnrnpu Hpdl Hsp90aa1 Hsp90ab1 Hspd1 Hspe1 Idh3a Ilf2 Impdh2 Incenp Ipo4 Ipo5 Kif11 Klk1 Krt23 Lap3 Larp1
Lmnb1 Lpgat1 Lrpprc Macroh2a2 Maged2 Mapre2 Mbnl1 Mest Mgat4a Mrto4 Mtap Mybbp1a Myo19 Naa10 Naa15 Ncapd2 Ncapg Ndc1 Nefh Nek2 Nek7 Nit2 Noc2l Nol11 Nop2
Nop58 Npm1 Nptx1 Nsun2 Nucks1 Nucleolin Nusap1 Odc1 Pa2g4 Pde4b Pdxk Pfas Phb1 Phgdh Phldb2 Pitrm1 Plagl1 Plk1 Polr1b Polr1g Ppat Ppid Ppip5k2 Ppp2r1b Prc1
Prelid3b Prmt1 Prmt5 Prr11 Psrc1 Ptpa Pus7 Racgap1 Rbm3 Rbmx Rcc2 Rdx Rgs4 Rassf4 Rpl10a-ps1 Rpl14 Rpl23a Rpl3 Rpl30 Rpl4 Rpl7 Rps11 Rps18 Rps2 Rps27a
Rps3a1 Rps8 Rpsa Rrp12 Rrp15 Rybp Sct Serpine2 Set Sf3b1 Sf3b3 Shmt1 Six4 Slc25a5 Sltm Smad9 Smarcc1 Smc1a Smc2 Smc4 Socs5 Spon2 Srsf1 Ssrp1 Supt16
Synpo2 Sytl2 Tars2 Tfdp2 Tgm2 Thrap3 Tmed1 Tmod2 Top2a Tpx2 Trim59 Trpc4 Tsr1 Ttk Txnrd1 Ube2c Ubtf Uqcrc2 Utp15 Wdr12 Wdr3 Wdr75 Wdr77 Ybx3 Ywhae

Gene list: Cell-Autonomous Enhancement Secretory Att-20 GSE132321 1
Study: GSE132321
